Gene list: CPC006 SW620 6H-a112550.cdx-11.1
Species: Homo sapiens
Database: Enrichr library LINCS L1000 Chem Pert
Set type: genes differentially expressed after treatment with a drug or compound
Resource: https://clue.io/

Up-regulated or higher (57):
- PLSCR2 (phospholipid scramblase 2)
- INF2 (inverted formin 2)
- L1CAM (L1 cell adhesion molecule)
- GYS1 (glycogen synthase 1)
- DECR2 (2,4-dienoyl-CoA reductase 2)
- NOTCH1 (notch receptor 1)
- DOCK6 (dedicator of cytokinesis 6)
- ASPN (asporin)
- PTPN21 (protein tyrosine phosphatase non-receptor type 21)
- RREB1 (ras responsive element binding protein 1)
- ADCY9 (adenylate cyclase 9)
- SLC27A3 (solute carrier family 27 member 3)
- C5 (complement C5)
- CTF1 (cardiotrophin 1)
- PPP1R14B (protein phosphatase 1 regulatory inhibitor subunit 14B)
- BCR (BCR activator of RhoGEF and GTPase)
- CCL25 (C-C motif chemokine ligand 25)
- RFX1 (regulatory factor X1)
- CLEC4A (C-type lectin domain family 4 member A)
- GDI2 (GDP dissociation inhibitor 2)
- GRIK1 (glutamate ionotropic receptor kainate type subunit 1)
- CACNA1I (calcium voltage-gated channel subunit alpha1 I)
- OGT (O-linked N-acetylglucosamine (GlcNAc) transferase)
- EP400 (E1A binding protein p400)
- NR0B2 (nuclear receptor subfamily 0 group B member 2)
- BCKDHB (branched chain keto acid dehydrogenase E1 subunit beta)
- POLE2 (DNA polymerase epsilon 2, accessory subunit)
- LDAH (lipid droplet associated hydrolase)
- MAIP1 (matrix AAA peptidase interacting protein 1)
- CPNE3 (copine 3)
- IQGAP1 (IQ motif containing GTPase activating protein 1)
- ING1 (inhibitor of growth family member 1)
- LHX1 (LIM homeobox 1)
- MRPS16 (mitochondrial ribosomal protein S16)
- ENTREP3 (endosomal transmembrane epsin interactor 3)
- ASRGL1 (asparaginase and isoaspartyl peptidase 1)
- CMAS (cytidine monophosphate N-acetylneuraminic acid synthetase)
- H2BC8 (H2B clustered histone 8)
- ADCY2 (adenylate cyclase 2)
- BTF3P11 (basic transcription factor 3 pseudogene 11)
- CRTC3 (CREB regulated transcription coactivator 3)
- NAXD (NAD(P)HX dehydratase)
- CHRDL1 (chordin like 1)
- CDH3 (cadherin 3)
- BATF (basic leucine zipper ATF-like transcription factor)
- ARPC2 (actin related protein 2/3 complex subunit 2)
- SPINK2 (serine peptidase inhibitor Kazal type 2)
- DSG2 (desmoglein 2)
- ITCH (itchy E3 ubiquitin protein ligase)
- SRC (SRC proto-oncogene, non-receptor tyrosine kinase)
- ADH5 (alcohol dehydrogenase 5 (class III), chi polypeptide)
- DYNLT3 (dynein light chain Tctex-type 3)
- NR3C1 (nuclear receptor subfamily 3 group C member 1)
- CRY2 (cryptochrome circadian regulator 2)
- ANXA2P2 (annexin A2 pseudogene 2)
- RNASEH2A (ribonuclease H2 subunit A)
- CEP76 (centrosomal protein 76)

Down-regulated or lower (19):
ACO2, AKIRIN2-AS1, ARHGEF6, ARID1A, ARL6IP4, ARTN, BEND5, BMP15, BPIFA1, C11orf71, CALCRL, CCDC59, CEP97, CYP1A2, DR1, GRTP1, NR3C1, PRCP, ZNF91
